Screen: Tumor cell survival in 4T1
Species: Mus musculus
Database: BioGRID ORCS
Description: Hit genes are significantly depleted upon KO in a tumor sample grown in immunocompetent wildtype mice
Cells: 4T1 (Breast Adenocarcinoma Cell Line)
Setup: Implantation to Mouse Model
Phenotype: tumorigenicity
Library: Mouse druggable genome (Elledge, 2021) (CRISPRn, knockout, Cas9)
Format: in vivo, negative selection
Genes scored: 7253
Analysis: MaGeCK
Hit criterion: Score.4 (FDR) < 0.1
Study: Martin TD (2021), PMID 34529489

Hits (198):
- Pgd: Rank 1
- Adar: Rank 2
- Mocs3: Rank 3
- Pgs1 (phosphatidylglycerophosphate synthase 1): Rank 4
- Mrpl37: Rank 5
- Dhodh: Rank 6
- Lipt2 (lipoyl(octanoyl) transferase 2 (putative)): Rank 7
- Rfk: Rank 8
- Sod2: Rank 9
- Mthfd1: Rank 10
- Yars2: Rank 11
- Oxsm: Rank 12
- Fasn: Rank 13
- Ahcy: Rank 14
- Pfas: Rank 15
- Mrps30: Rank 16
- Vkorc1l1: Rank 17
- Nr1h2: Rank 18
- Fdxr: Rank 19
- Tube1: Rank 20
- Ap2s1: Rank 21
- Hsd17b10 (hydroxysteroid (17-beta) dehydrogenase 10): Rank 22
- Ppcdc: Rank 23
- Clcc1: Rank 24
- Slc25a19: Rank 25
- Pgls: Rank 26
- Rnf8: Rank 27
- Syvn1: Rank 28
- Eif2ak4: Rank 29
- Dhx35 (DEAH-box helicase 35): Rank 30
- Uba2: Rank 31
- Oxsr1: Rank 32
- Coasy (Coenzyme A synthase): Rank 33
- Ppp4c: Rank 34
- Tpk1: Rank 35
- Cycs: Rank 36
- Aars2 (alanyl-tRNA synthetase 2, mitochondrial): Rank 37
- Sepsecs: Rank 38
- Umps: Rank 39
- Nae1: Rank 40
- Ptpa: Rank 41
- Brap: Rank 42
- Mars2: Rank 43
- Fars2: Rank 44
- Sptlc2: Rank 45
- Fntb: Rank 46
- Uqcr10: Rank 47
- Mvd: Rank 48
- Mcm4: Rank 49
- Pggt1b (protein geranylgeranyltransferase type I, beta subunit): Rank 50
- Pmvk: Rank 51
- Ufc1: Rank 52
- Gatc: Rank 53
- Upf1: Rank 54
- Adsl: Rank 55
- Guk1: Rank 56
- Cyc1: Rank 57
- Nsmce1: Rank 58
- Ears2 (glutamyl-tRNA synthetase 2, mitochondrial): Rank 59
- Sdhc: Rank 60
- Tent4b: Rank 61
- Tsen2: Rank 62
- Tecr: Rank 63
- Gatb: Rank 64
- Naa20: Rank 65
- Kdelr2: Rank 66
- Dars2: Rank 67
- Itgb1: Rank 68
- Sod1: Rank 69
- Ccnf: Rank 70
- Nsd2: Rank 71
- Tmed2: Rank 72
- Mapk7: Rank 73
- Ube2g2: Rank 74
- Paics: Rank 75
- Mylip: Rank 76
- Sdha: Rank 77
- Ndufv2: Rank 78
- Ppie: Rank 79
- Glul: Rank 80
- Trmt61a: Rank 81
- Atic: Rank 82
- Pars2: Rank 83
- Ppat: Rank 84
- Hint1: Rank 85
- Mvk: Rank 86
- Rnf168: Rank 87
- Impdh2: Rank 88
- Vps11: Rank 89
- Dhps: Rank 90
- Adss2: Rank 91
- Pigs: Rank 92
- Hus1: Rank 93
- Ndufa2: Rank 94
- Urod: Rank 95
- Cad (carbamoyl-phosphate synthetase 2, aspartate transcarbamylase, and dihydroorotase): Rank 96
- Dlst (dihydrolipoamide S-succinyltransferase): Rank 97
- Spcs2 (signal peptidase complex subunit 2 homolog (S. cerevisiae)): Rank 98
- Abcd4: Rank 99
- Trmu: Rank 100
- Slc25a3: Rank 101
- Ndufs2: Rank 102
- Txn2: Rank 103
- Sptlc1: Rank 104
- Etnk1: Rank 105
- Ganab: Rank 106
- Mrtfa: Rank 107
- Rpe: Rank 108
- Pigu: Rank 109
- Fxn: Rank 110
- Terf1: Rank 111
- Atp6ap2: Rank 112
- Cox11: Rank 113
- Ube2n: Rank 114
- Gfpt1 (glutamine fructose-6-phosphate transaminase 1): Rank 115
- Vps4b: Rank 116
- Ppa2: Rank 117
- Slc33a1: Rank 118
- Osgep: Rank 119
- Dnase1l3: Rank 120
- Cbx3: Rank 121
- Ppcs: Rank 122
- Cmpk1: Rank 123
- Cul1: Rank 124
- Sdhd: Rank 125
- Pdhb: Rank 126
- Dhfr: Rank 127
- Cog6: Rank 128
- Slc7a5: Rank 129
- Ndufb3: Rank 130
- Mecr: Rank 131
- Ubc: Rank 132
- Dcaf1: Rank 133
- Prune1 (prune exopolyphosphatase): Rank 134
- Taf6l: Rank 135
- Rad51 (RAD51 recombinase): Rank 136
- Top3a: Rank 137
- Mettl14: Rank 138
- Bcl2l1: Rank 139
- Nars2: Rank 140
- Gcsh (glycine cleavage system protein H (aminomethyl carrier)): Rank 141
- Slc25a26: Rank 142
- Ddx31: Rank 143
- Gfm2: Rank 144
- Wee1: Rank 145
- Pigt (phosphatidylinositol glycan anchor biosynthesis, class T): Rank 146
- Exosc1: Rank 147
- Slc38a2: Rank 148
- Trmt112: Rank 149
- Rad51d: Rank 150
- Tufm: Rank 151
- Mdh2: Rank 152
- Ddx59: Rank 153
- Prpf19: Rank 154
- Hnrnpu: Rank 155
- Fpgs: Rank 156
- Lpcat1: Rank 157
- Hccs (holocytochrome c synthetase): Rank 158
- Dhx9: Rank 159
- Fbxo2: Rank 160
- Ddx1: Rank 161
- Mul1: Rank 162
- Cox17: Rank 163
- Slc1a5: Rank 164
- Cog2: Rank 165
- Pik3r4: Rank 166
- Pgrmc2: Rank 167
- Mogs: Rank 168
- Tubb4b: Rank 169
- Rpp21: Rank 170
- Got2: Rank 171
- Rnaseh2a: Rank 172
- Tpi1: Rank 173
- Chmp5: Rank 174
- Xpr1: Rank 175
- Trib3: Rank 176
- Iars2: Rank 177
- Becn1: Rank 178
- Kif20a: Rank 179
- Arf4: Rank 180
- Cox5a: Rank 181
- Ptpmt1: Rank 182
- Xrcc3: Rank 183
- Polg: Rank 184
- Arpc4: Rank 185
- Hdac3: Rank 186
- Ipo4: Rank 187
- Ndufb9: Rank 188
- Ctps1: Rank 189
- Gapdh: Rank 190
- Usp7: Rank 191
- Eif3b (eukaryotic translation initiation factor 3, subunit B): Rank 192
- Cog7: Rank 193
- Cox15: Rank 194
- Pi4kb: Rank 195
- Raf1 (Raf1 proto-oncogene, serine/threonine kinase): Rank 196
- Trub2: Rank 197
- Med20: Rank 198
